BRD-K80786583_-666_MCF7_24.0_h_10.0_um
Homo sapiens, Harmonizome dataset LINCS L1000 CMAP Signatures of Differentially Expressed Genes for Small Molecules

Set type: small molecule perturbation
Association: gene-small molecule associations by differential expression of gene following small molecule perturbation
Measurement: gene expression by L1000 assay

Increased expression (182):
CD55, BHLHE40, RANBP2, DEFA5, VTCN1, MIR22HG, UFM1, JUN, ASPH, SLC2A3, DDIT4, HSP90B1, ZNF165, STC2, SIK1, SEC62, MXI1, FOSL2, SEC63, MFAP5, DUSP4, WSB1, EGR1, CREB3L2, GFPT1,
NDRG1, NR4A3, ATP2B1, ALAS2, SINHCAF, ARMCX3, SQSTM1, RIOK3, TRIM16, KDM3A, BTG1, MMP9, GORASP2, FKBP14, TXNRD1, ATF3, WNT5A, IER2, RGS16, DNAJC3, HSPA13, JUNB, EIF1, MAFF, HSPA6,
RELB, CD74, IER5, HDLBP, ADM, VEGFA, IGF2BP3, EDEM1, SCGB2A1, SPAG9, SRGN, INSR, KLF10, CTSL, PLPP3, KLHL24, HMGCS1, KLF6, HNRNPL, TMEM87A, CA1, KLF4, NUP58, EPAS1, H2BC8,
GSDME, MID1IP1, GTPBP2, DUSP5, LRRC15, H2BC21, KYNU, PLAUR, SCGB1D2, SOD2, TNFAIP3, TARS1, PER1, SERTAD2, MS4A3, CEBPG, YARS1, FTH1, TRIM2, NEAT1, MPO, BRD2, NFIL3, S100P, SAT1,
IFRD1, RIT1, WDR45, S100A8, CCNL1, SETD5, HBD, PLIN2, GADD45B, SLC3A2, TLK2, CDKN1A, NT5E, FOS, NR4A2, FNDC3A, HNRNPDL, FNDC3B, CDK5RAP3, MAFG, OSER1, SERP1, NFKBIA, PPP1R15A, NUCB2,
AZU1, SWAP70, SLC33A1, LDLR, DDIT3, JUND, ZFP36, FOSB, H2AC6, CTH, GARS1, COPA, MAP1LC3B, NUPR1, PLOD2, DNAJC10, DNAJB9, LCN2, 1060P11.3, DUSP1, ISG20, QPCT, HMOX1, ARHGEF2, GDF15,
RSRC2, ASNS, SOX9, VIM, GCLC, TSKU, MCL1, GADD45A, EIF2AK3, YPEL5, CD163, SIK3, FN1, PTP4A1, ZNF91, HSPA5, WIPI1, FXR1, RGCC, TTC17, TDO2, JMJD6, CXCL8, SGK1, LARP6,
RCN1, ATF4, CARS1, ELANE, CREM, SLC7A11, HYOU1

Decreased expression (200):
TMEM109, NHERF1, STRA13, UBE2N, TOP2A, HMMR, TSPAN6, PIMREG, DTL, ASF1B, CENPA, EMP2, FKBP3, DHFR, NDUFA2, H4C3, GGH, RRM2, DCTPP1, RBP1, DCXR, MYCBP, NR2F2, FMO2, THBS1,
LY6E, SPC25, COX7B, DUT, CDKN3, BUB1, TMEM126B, MRPL12, PIK3C2B, LPCAT1, DPYSL2, UBE2C, G3BP1, POLR3K, CHRDL1, LGALS3BP, ADH1B, PCLAF, ADIRF, MXRA7, MCM3, ECHS1, COMMD8, CACYBP, IFITM2,
NAT1, ADD3, PAFAH1B3, PTTG1, CCNF, CCND1, PEBP1, NSL1, CDK1, CKLF, MATN2, OLFM1, SMC2, SELENOW, SLC4A4, FEN1, ABHD2, PTGDS, CENPM, DSCC1, COXFA4, POLR2L, UBL4A, CTSH, RNASEH2A,
NCAPD3, ATP6V0E2, TSPAN4, SYNM, SUCLG2, HADH, NDC80, ZWINT, GPD1L, PSCA, ZNF185, PRSS23, ISOC1, GINS1, TK1, PBK, LYPLA1, SNX10, RCN2, TAX1BP3, PRKAR2B, PARPBP, MCM5, DECR1, SKP1,
ATP5ME, CBFB, TMPO, GOT2, NDUFAB1, SPR, HIGD1A, PSME1, SRSF7, CLTB, SNRNP25, METRN, TFF1, CENPN, TMEM97, TIMM8B, UQCR10, WWP1, STMN1, TMEM106C, MCM6, ICAM3, SNRPD1, PKIA, MCM4,
B3GNT1, C7, SCP2, SIVA1, POP4, ACOT7, CCNA2, BLOC1S1, CAPZA2, NETO2, LSM2, GATA3, PRIM1, NDUFB1, PCNA, EFEMP1, SNRPG, OIP5, DCK, NUTF2, CSE1L, CETN2, NAE1, THYN1, LAGE3,
DLGAP5, TMEM14A, ADI1, RPA3, GINS2, CSK, SUMO3, IMPA2, KIF20A, VRK1, TRIP13, CRYZ, MTHFD1, CBX3, CXCL12, GTF2H5, UNG, PXMP2, TMEM160, JPT1, HSBP1, PSMB10, BDH1, MAD2L1, HPGD,
POP5, CYC1, SPINK1, TMX1, MGST2, BIRC5, ATP5MJ, ABCC6, TYMS, DMAC2L, NIPSNAP1, POLE2, LSM4, TSPO, ITGAE, COX8A, SKIC8, IFRD2, CHEK2, AKT1, LIG1, PLK1, ETFB, FANCI, S100A13
